Organism: Mus musculus
Source: Enrichr library RNA-Seq Disease Gene and Drug Signatures from GEO
Set type: genes differentially expressed between conditions of a GEO RNA-seq study
Resource: http://www.ncbi.nlm.nih.gov/geo/

Up-regulated or higher (498):
Il1rl1 Tatdn2 Abce1 Psmc1 Ppm1h Hdc Ehbp1l1 Cdc20 Ino80e Dhx15 Cpa3 Vdac2 Cct3 Mpp1 Chst11 Atp2a2 Tuba1b Ap3d1 Ptgs1 Arrb2 Psma4 Maz S100a8 Mt1 Mthfd1
Lyz2 Ctsz Lars2 Soat1 Ddx39a Rangap1 Plac8 Myl12a Prtn3 Ddx21 Nomo1 Hp Kif20a Rpl27 Ly6c2 Grk2 Atg12 Cyp11a1 Arpc4 Vim C1qbp Mcm2 Cotl1 Cdv3 Caprin1
Tbc1d15 Ddx18 Slc25a5 Ppid Ppp2cb Hycc1 Ftsj3 Gm13461 Hsph1 Hspa5 Tmbim6 Calm1 Tkt Tle3 Rps12 Ipo5 Vamp3 Irf2bp2 Srgn Kdelr2 Iqgap1 Fdps G6pdx Mrto4 Gpx1
Canx Stom Sgpp1 Slpi Nphs1 Prdx5 Lyar Sri Nopchap1 Prmt1 Agps Cdc34 Alas1 Etf1 Tpcn1 Pcbp1 Hnrnpm Dhx38 Sec61a1 Vps35 Sf3b3 Tbrg1 Rapgef1 Ckap2l Actn1
Smc4 Clec12a Arhgdia Srm Slc7a11 Ptbp1 Ifngr1 Esyt3 Idh1 Itch Pstpip1 Fkbp4 Tcirg1 Acsl5 Lgals1 Hnrnpa2b1 Pa2g4 Lman2 Selenot Ncf4 Ucp2 Heatr1 Sh3bp1 Hmgn2 Cct7
Capza1 Hdlbp Wdr1 Nop2 Ankrd28 Mrpl12 Tpm3 Ppp1ca Sorl1 Rps11 Hcfc1 Ybx3 Arap3 Dnajc3 Hspa4 Gfm1 Ctsb Msn Ssr1 Sez6l Cfl1 Noct Pnp Coro1a Nadk
Gnai3 Prdx6 Dnajc13 Clic1 Adcy7 Dtx4 Flnb Hsp90b1 Gdi2 Atp5pb Calm3 Ceacam1 Rhog Cd53 Sqstm1 Pfn1 Nin Psmd3 Adipor1 Mknk2 Kars1 Srp68 Hipk1 Slc25a3 Niban2
Hspd1 Nolc1 Ncln Igfbp4 Otud4 Arf1 Cct4 Mapkapk3 Etv5 Rac2 Zfp207 Manf Lamtor3 Acly Dgat2 Hnrnpu Fkbp8 Psmd2 Atp5f1a Ftl1 Vav1 Flna Baz1a Srf Tspo
Ncf2 Slc38a6 Ptpa Srrt Actn4 Mcm5 Atp6v0b Pgd Eif4g2 Anxa1 Rps6ka2 Pdia3 Hdgf Slc20a1 Lcp1 Bri3bp Hars1 Uchl5 Gm15459 Tmx4 Actb Rpl30-ps10 Larp1 Tmed2 Atp6v1b2
Cyc1 Sdf2l1 Tubb4b Snf8 Mtus1 Dnajb11 H13 Sort1 Bak1 Smad1 Hsp90aa1 Penk Utp20 Dstn Mta2 Ncf1 Bop1 Tbrg4 Casp3 Slc35a4 H2-D1 Aprt Edem1 1700066M21Rik Polg
Def6 Kpna2 Krt9 Map4 Sidt2 Plin3 Elane Actr3 Atp8b4 Cd63 H2az1 Cdc37 Lcp2 Ppia Uhrf1 Api5 Atp5f1b Ssr2 Calr Syngr2 Abhd5 Actg1 Fasn Vcl Snrpb
Abcf2 Fcgr2b Atp1a1 Cyp2a5 Eif5a Anapc1 Churc1 Furin Rrm1 Dctn1 Hnrnpab Rrm2 Mogs Psmc4 Ifitm1 Elovl1 Gnai2 Msrb1 Gspt1 Atic Sf3b4 Cstdc4 Pxn Mtmr3 Ctsd
Ttc7b Ireb2 Ctsg Ubtf Prpf8 Csf2rb Eif3d Tnfaip2 Mybbp1a Arhgdib Nup214 Stfa1 Il17ra Psmb5 Tuba1c Rplp0 Lamp1 Csf2rb2 Gclm Arhgap45 Atp6v0c Dnajb14 Psme3 Psmd1 Olfml2b
Spn Mcfd2 P4hb Tmem248 Rpia Kmt5a Eif4g1 Ampd2 Dpp9 Phb2 Prpf31 Plod3 Tln1 Cacybp Gmip Ptgr1 Stt3b Snrnp200 Niban1 Odc1 Stip1 Alox5 Npepps Eif3b Lrrc59
Ms4a3 Itgb2 Set Adgrg3 Psmc5 Mcm3ap Serpinb1a Ezr Eif4h Fermt3 Tuba4a Hsp90ab1 Arpc1b Myo1g Actr2 B4galnt1 Prrc2a Hmga1 Ran Cnn2 Prkcd Tfrc Gda Lbr Mgam
Slc8b1 Eef1d Clptm1l Ap2m1 Ccnb1 Rab1b Asap1 Cyba Cap1 M6pr Ccna2 Rps6ka1 Rab5c Tfec Capzb Emb Arpc5 Ppa1 Hyou1 Ube2s Lrp1 Cad Tiam1 Psen2 Eif4a-ps4
Fus Cs Pop1 Abr Hspa8 Uba1 Tcp1 Tagln2 Rps2 Col18a1 Txnrd1 Cltc Hmmr Mpo Mybl2 Bzw1 U2af2 Surf4 Ywhaz Usp24 Stk26 Fam107b Eif3l Gsr Anp32a
Prnp Akt1 S100a9 Itm2b Lcn2 Limd2 Acsl1 Gstm1 Ywhah Tgfb1 Eif4a1 Ptpn7 Gata2 Tmem214 Agpat5 Igf1r Rcc1 Ybx1 C3 Plk1 Cmtm7 Kpnb1 Myh9 Psmc2 Pgrmc2
Igsf6 Tmsb4x Psmc3 Fth1 Ptprf Cct5 Neu1 B4galnt3 Far2 Dock8 Vcp Maob Hnrnpul2 Ttc7 Nucleolin Gpi1 Vat1 Eif4a3 Sgms2 Fbn1 Efhd2 Fcgr3 Cct8 Kcnk2 Cyp2j6
Usp14 Sun2 Rasal3 Ramp3 Pdia6 Ncor2 Arcn1 Stt3a Nsun2 Clec5a Atp5mc1 Spi1 Nucb1 Dhcr24 Abcd2 BC100530 Lmo2 Ahsa1 Lrp8 Tomm40 Gpam Nploc4 Gnb2

Down-regulated or lower (495):
Elf2, Coro2a, Cd47, Rpl37rt, Eif3e, Adam10, Atf6, Gpt2, Eif4b, Lrrfip1, Cd48, Rpl22l1, Rpl9, Ctla2a, Rhoq, Etv6, Eef1b2, Ptgr3, Serinc3, Abcb1a, Hnrnpa3, Tubb5, Rplp2, Mdm4, Eml4,
Tmem123, Ttyh3, Srsf6, Hmgn5, Runx1, Mthfd2, Rasa3, Flt1, Ssr3, Ddx4, Pdha1, Pten, St8sia4, Dnajc10, Hpgd, Tpi1, Smg1, Atp10a, Dync1h1, Qki, Kidins220, Slc7a1, Fndc3a, Rpl32, Cars1,
Ero1a, Plxnb2, Atrx, Sinhcaf, Eif3h, mt-Nd6, Hmgb3, Rps24, Atf4, Ghitm, Ube2r2, Rnf213, Taf15, Mllt3, Klf2, Rps17, Bzw2, Rpl21, H3f3a, Ywhaq, Ssrp1, Srsf5, Mgat5, mt-Co3, Rack1,
Rps9, Msi2, Atxn10, Itga2b, Rpl39-ps1, Rpl29, Csnk2a1, Dnmt3b, Rpl23, Rbbp4, Egln1, Coxfa4, Rpl28-ps1, Nt5dc1, Rps7-ps3, Slc9a9, Pdk1, P4ha1, Gm10275, Tap2, Ldha, Wdr26, Adam17, Sfpq, Clip1,
Man2a2, Dnm1l, Plcg1, mt-Cytb, mt-Nd1, Snx5, Cox7a2l, Nampt, 2900026A02Rik, Fyn, Cebpa, Egln3, Tra2b, Rpl10a-ps1, Mcl1, Foxp1, Rps6, Aldoa, Zfp422, Auts2, Rpl7, Smc1a, Fabp5, Erbin, Atl3,
Rbbp8, Tbl1x, mt-Co2, Tns1, Mdh1, Leng8, Arhgap32, Rps15, Lars1, Jmjd1c, Nap1l1, Phip, Oga, Nars1, Rpl23a-ps3, Rpl23a, Hnrnpa1, Topbp1, Sp1, Ddx5, Csnk1a1, Lrrc58, P2rx3, Nktr, Abhd17b, Rpl15,
Cbx3, Cggbp1, Akap13, Tshz1, mt-Nd4, Reep5, Fnbp1, Zfp503, Mlec, Luc7l2, Aldh18a1, Scd2, Bnip3l, Rps12-ps3, Dsp, Galnt6, Phgdh, Phka2, Gm29216, Hnrnph1, Rtn4, Adgre1, Sumo2, Rpl18a, Fosb,
Rif1, Eef1a1, Rpl6, Nkg7, Erlin2, Ogt, Rps23, H2-K1, Oxct1, B2m, Iqgap2, Setd7, Ripor1, Tcf4, Pik3r1, Iars1, Gars1, Glg1, Cep350, Rpl13a, Slc39a10, Acadl, Pck2, Rab44, Pkm,
Rsrp1, Eif4a2, Marcksl1, Pgm2, Ttc3, Macroh2a1, Cd93, Chsy1, Eno1, Nop56, RP24-560O24, Reps1, Itih5, Tgfbr1, Slc43a3, Kdm5b, Ccdc50, Tbc1d22b, Rbm25, Lat2, Rps4x, Asph, Ptprs, Pcnx1, Trim44,
Cdk4, Atxn2l, Srrm2, Psip1, Morf4l1, Tgm3, Psmb8, Itga6, Pgk1, Zfp36, Mif, Rps16, Rps28, Abcc4, Senp6, Pan3, Eif1, Txndc5, mt-Nd2, Phkb, Setd5, Idh2, Pfkp, Eef2, Colgalt1,
Slc44a2, Thy1, Usp22, Plek, mt-Nd3, Map7, Ubc, Akap11, Rps3, Sipa1l1, Eif4ebp1, Ly6e, Asns, Tbc1d9b, Kit, Pnisr, Sh3bgrl, Eprs1, Cst7, Nedd4, Eif3c, Kmt2c, Rhob, Bbx, Slc1a5,
Chd4, Igf2r, Wasf2, Bnip3, Rpl26, Runx2, Mycbp2, Wnk1, Myb, Ppp1r15a, Jun, Serinc5, Lgals9, Clic4, Rpl10, Cnn3, Crim1, Rps23-ps1, Numa1, mt-Co1, Rps15a, Hipk2, Lrba, Dazap2, Selenbp1,
Rpl5, Anapc5, Tmem131, Pabpc1, Prkacb, Socs2, Ctnnb1, Map4k4, Cd34, Usp11, Ppp1cb, Irs2, Eef2k, Cdk6, Mat2a, Srsf10, Rps20, Lims1, Anp32e, Ncapd2, Prkd3, Vps13c, Tgfbr3, Birc6, Sptbn1,
Top2a, Xpc, Rad54l2, Gvin4, Med13l, Gsn, Setd2, Itgal, Rmnd5a, Tnks, Rps27a-ps3, Afap1l1, Ccnl1, Slc16a3, Ptma, Col4a1, Hlf, Pds5a, Gria2, Ivns1abp, Hp1bp3, Gm7536, Rpl22, mt-Nd5, Fut8,
Cpt1a, Cbx5, Sh3glb1, Slc7a5, Elk3, Phf10, Nrgn, Paics, Rps3a1, Rps18, Zfp36l2, Ikzf1, Huwe1, Gnas, Kmt2a, Ckap4, Psph, Slc38a1, Clk1, Ighv1-23, Rpsa, Ewsr1, Bcl2, Psat1, Rpl36a,
Rpl35rt, Usp34, Hnrnpf, Adgra2, Rnf38, Sf3b1, Rlim, Sars1, Serpinf1, Rps12-ps4, Eef1g, Psd3, Zfp521, Paip2, Rpl17, Egr1, Rabgap1l, Nipbl, Pfkl, Tax1bp1, Sema4d, Itgb3, Mef2c, Gapdh, Anxa2,
Rpl14-ps1, Xpr1, Bsg, AC149090, Gnptab, Cd164, Basp1, Stmn1, Klhl5, Armcx4, Ctr9, Flt3, Rbm39, Psap, Ptprg, Homer2, Ddx3x, Wsb1, Eif3m, St3gal1, Npc2, Atp1a3, Rps14, Rpl3, Arid1a,
Golm1, Macroh2a2, Ap3s1, Slc22a3, Zmiz1, Ptp4a2, mt-Nd4l, Top2b, Ubn2, Pgam1, Etnk1, Lancl1, Rpl11, Skp1, Bcat1, Gm15500, Hspa9, Adgrg6, Tmem59, Rpl4, Klf6, Ccni, Hmgb1, Calcrl, Rab38,
mt-Atp6, Rpl14, Slc38a2, Nup210, Ankrd11, Nsa2, Rere, Abl1, Brd2, Epb41l2, Ccr2, Rps27, Myc, Tpt1, Adgrg1, Cyfip2, Slc4a7, Fos, Ep400, Snrnp70, Rcc2, Smarcc1, Eif2s2, Ganab, Klf11,
Rpl34, Kif21b, Rpl39, Serpina3g, Tsc22d1, Cux1, Ubb, Pign, Ahcyl1, Ipo7, Rps8, Dgkd, Maml3, Zfp703, Slc25a36, Macf1, Srsf3, Muc13, Tpm4

Gene set: MLL1 Common myeloid progenitors Knockout GSE76749
Study: GSE76749
